Gene set: Fulvestrant_NCI-H23
Species: Homo sapiens
Database: Harmonizome dataset Tahoe Therapeutics Tahoe 100M Perturbation Atlas
Description: Fulvestrant perturbation in NCI-H23 cell line (Tahoe Therapeutics)
Set type: drug perturbation
Association: gene-drug perturbation associations by differential expression of gene following drug perturbation
Measurement: gene expression by RNA-seq

Increased expression (100):
- ERRFI1 (ERBB receptor feedback inhibitor 1)
- TRIO (trio Rho guanine nucleotide exchange factor)
- RAD51B (RAD51 paralog B)
- TXNRD1 (thioredoxin reductase 1)
- TPM3 (tropomyosin 3)
- ANO6 (anoctamin 6)
- KPNA4 (karyopherin subunit alpha 4)
- USP34 (ubiquitin specific peptidase 34)
- AKAP12 (A-kinase anchoring protein 12)
- ZCCHC7 (zinc finger CCHC-type containing 7)
- TAS2R14 (taste 2 receptor member 14)
- IMMP2L (inner mitochondrial membrane peptidase subunit 2)
- LRPPRC (leucine rich pentatricopeptide repeat containing)
- NF1 (neurofibromin 1)
- PPP6R3 (protein phosphatase 6 regulatory subunit 3)
- NPM1 (nucleophosmin 1)
- PUM2 (pumilio RNA binding family member 2)
- ITGB1 (integrin subunit beta 1)
- AHNAK (AHNAK nucleoprotein)
- EEF1A1 (eukaryotic translation elongation factor 1 alpha 1)
- EXOC4 (exocyst complex component 4)
- OGA (O-GlcNAcase)
- GNAI3 (G protein subunit alpha i3)
- PCLO (piccolo presynaptic cytomatrix protein)
- SMAD3 (SMAD family member 3)
- NABP1 (nucleic acid binding protein 1)
- HERC4 (HECT and RLD domain containing E3 ubiquitin protein ligase 4)
- ZFAND3 (zinc finger AN1-type containing 3)
- NIPBL (NIPBL cohesin loading factor)
- H1-0 (H1.0 linker histone)
- IGF1R (insulin like growth factor 1 receptor)
- JMJD1C (jumonji domain containing 1C)
- ERC1 (ELKS/RAB6-interacting/CAST family member 1)
- KDM3A (lysine demethylase 3A)
- COPA (coat protein complex I subunit alpha)
- TRIP12 (thyroid hormone receptor interactor 12)
- SENP6 (SUMO specific peptidase 6)
- MKLN1 (muskelin 1)
- THSD4 (thrombospondin type 1 domain containing 4)
- RPL4 (ribosomal protein L4)
- DYNC1H1 (dynein cytoplasmic 1 heavy chain 1)
- RICTOR (RPTOR independent companion of MTOR complex 2)
- KDM2A (lysine demethylase 2A)
- PRKDC (protein kinase, DNA-activated, catalytic subunit)
- MACF1 (microtubule actin crosslinking factor 1)
- ANKRD36 (ankyrin repeat domain 36)
- UBC (ubiquitin C)
- NUP153 (nucleoporin 153)
- SAMD4A (sterile alpha motif domain containing 4A)
- MMP12 (matrix metallopeptidase 12)
- DOCK5 (dedicator of cytokinesis 5)
- CLTC (clathrin heavy chain)
- EIF4B (eukaryotic translation initiation factor 4B)
- GSK3B (glycogen synthase kinase 3 beta)
- SLC4A7 (solute carrier family 4 member 7)
- FMNL2 (formin like 2)
- BIRC6 (baculoviral IAP repeat containing 6)
- ETNK1 (ethanolamine kinase 1)
- ZNF638 (zinc finger protein 638)
- KCNMA1 (potassium calcium-activated channel subfamily M alpha 1)
- EML4 (EMAP like 4)
- KLF7 (KLF transcription factor 7)
- ARFGEF2 (ARF guanine nucleotide exchange factor 2)
- CSNK1A1 (casein kinase 1 alpha 1)
- WDR70 (WD repeat domain 70)
- BIRC2 (baculoviral IAP repeat containing 2)
- UBR5 (ubiquitin protein ligase E3 component n-recognin 5)
- SMURF2 (SMAD specific E3 ubiquitin protein ligase 2)
- SPAG9 (sperm associated antigen 9)
- UBR4 (ubiquitin protein ligase E3 component n-recognin 4)
- RLIM (ring finger protein, LIM domain interacting)
- RERE (arginine-glutamic acid dipeptide repeats)
- ACTN1 (actinin alpha 1)
- NBAS (NBAS subunit of NRZ tethering complex)
- KIAA1328 (KIAA1328)
- AGAP1 (ArfGAP with GTPase domain, ankyrin repeat and PH domain 1)
- ATP11A (ATPase phospholipid transporting 11A)
- LARP4B (La ribonucleoprotein 4B)
- XPO1 (exportin 1)
- DIDO1 (death inducer-obliterator 1)
- WDPCP (WD repeat containing planar cell polarity effector)
- RBM39 (RNA binding motif protein 39)
- SRBD1 (S1 RNA binding domain 1)
- VMP1 (vacuole membrane protein 1)
- BBX (BBX high mobility group box domain containing)
- CAMKMT (calmodulin-lysine N-methyltransferase)
- CMSS1 (cms1 ribosomal small subunit homolog)
- HIVEP2 (HIVEP zinc finger 2)
- FAF1 (Fas associated factor 1)
- CNOT4 (CCR4-NOT transcription complex subunit 4)
- ACTR3 (actin related protein 3)
- PTK2 (protein tyrosine kinase 2)
- ARID2 (AT-rich interaction domain 2)
- CDK17 (cyclin dependent kinase 17)
- ZFC3H1 (zinc finger C3H1-type containing)
- PTPN11 (protein tyrosine phosphatase non-receptor type 11)
- IGF2BP3 (insulin like growth factor 2 mRNA binding protein 3)
- CSDE1 (cold shock domain containing E1)
- MARCHF4 (membrane associated ring-CH-type finger 4)
- EHBP1 (EH domain binding protein 1)

Decreased expression (100):
- GAPDH (glyceraldehyde-3-phosphate dehydrogenase)
- TMSB10 (thymosin beta 10)
- PTMA (prothymosin alpha)
- VIM (vimentin)
- RPS3 (ribosomal protein S3)
- RPL35A (ribosomal protein L35a)
- RPS8 (ribosomal protein S8)
- TPI1 (triosephosphate isomerase 1)
- RPLP1 (ribosomal protein lateral stalk subunit P1)
- RPL37A (ribosomal protein L37a)
- MT2A (metallothionein 2A)
- RPL23 (ribosomal protein L23)
- RPS19 (ribosomal protein S19)
- RPS21 (ribosomal protein S21)
- HSP90AA1 (heat shock protein 90 alpha family class A member 1)
- FTL (ferritin light chain)
- RPL37 (ribosomal protein L37)
- RPS27 (ribosomal protein S27)
- RPS29 (ribosomal protein S29)
- RPL26 (ribosomal protein L26)
- RPL12 (ribosomal protein L12)
- RPL31 (ribosomal protein L31)
- RPL34 (ribosomal protein L34)
- RPS15 (ribosomal protein S15)
- TFPI2 (tissue factor pathway inhibitor 2)
- RPS10 (ribosomal protein S10)
- RPLP2 (ribosomal protein lateral stalk subunit P2)
- ACTG1 (actin gamma 1)
- RPL36 (ribosomal protein L36)
- HLA-B (major histocompatibility complex, class I, B)
- TPT1 (tumor protein, translationally-controlled 1)
- RPS6 (ribosomal protein S6)
- RPL8 (ribosomal protein L8)
- RPL19 (ribosomal protein L19)
- RPL11 (ribosomal protein L11)
- EGR1 (early growth response 1)
- PFN1 (profilin 1)
- RPS12 (ribosomal protein S12)
- MYL12B (myosin light chain 12B)
- RPL5 (ribosomal protein L5)
- RPL9 (ribosomal protein L9)
- EIF5B (eukaryotic translation initiation factor 5B)
- KTN1 (kinectin 1)
- RPL38 (ribosomal protein L38)
- YBX1 (Y-box binding protein 1)
- YWHAB (tyrosine 3-monooxygenase/tryptophan 5-monooxygenase activation protein beta)
- RPS14 (ribosomal protein S14)
- IFI6 (interferon alpha inducible protein 6)
- POTEF (POTE ankyrin domain family member F)
- RPLP0 (ribosomal protein lateral stalk subunit P0)
- PABPC1 (poly(A) binding protein cytoplasmic 1)
- RACK1 (receptor for activated C kinase 1)
- HSP90B1 (heat shock protein 90 beta family member 1)
- RPL28 (ribosomal protein L28)
- RPS17 (ribosomal protein S17)
- RPL32 (ribosomal protein L32)
- RPS27A (ribosomal protein S27a)
- YBX3 (Y-box binding protein 3)
- ATP5F1E (ATP synthase F1 subunit epsilon)
- RPL27 (ribosomal protein L27)
- RPL36A (ribosomal protein L36a)
- RPL35 (ribosomal protein L35)
- NAP1L1 (nucleosome assembly protein 1 like 1)
- RPS13 (ribosomal protein S13)
- TPM2 (tropomyosin 2)
- RPS23 (ribosomal protein S23)
- RPS4X (ribosomal protein S4 X-linked)
- RPL17-C18orf32 (RPL17-C18orf32 readthrough)
- GSTP1 (glutathione S-transferase pi 1)
- RPS25 (ribosomal protein S25)
- HMGA1 (high mobility group AT-hook 1)
- S100A11 (S100 calcium binding protein A11)
- ATP1B3 (ATPase Na+/K+ transporting subunit beta 3)
- LDHB (lactate dehydrogenase B)
- RPL7A (ribosomal protein L7a)
- S100A10 (S100 calcium binding protein A10)
- PSMA7 (proteasome 20S subunit alpha 7)
- RPS24 (ribosomal protein S24)
- S100A6 (S100 calcium binding protein A6)
- PKM (pyruvate kinase M1/2)
- RPL30 (ribosomal protein L30)
- EEF2 (eukaryotic translation elongation factor 2)
- GNAS (GNAS complex locus)
- DEK (DEK proto-oncogene)
- SEC61G (SEC61 translocon subunit gamma)
- DNAJA1 (DnaJ heat shock protein family (Hsp40) member A1)
- RPL18 (ribosomal protein L18)
- EIF4A1 (eukaryotic translation initiation factor 4A1)
- TUBA1B (tubulin alpha 1b)
- COX7A2 (cytochrome c oxidase subunit 7A2)
- EIF1 (eukaryotic translation initiation factor 1)
- RPS16 (ribosomal protein S16)
- RPS20 (ribosomal protein S20)
- HSPD1 (heat shock protein family D (Hsp60) member 1)
- CBX3 (chromobox 3)
- CCT4 (chaperonin containing TCP1 subunit 4)
- WSB1 (WD repeat and SOCS box containing 1)
- NACA (nascent polypeptide associated complex subunit alpha)
- GPX4 (glutathione peroxidase 4)
- B2M (beta-2-microglobulin)
